Organism: Homo sapiens
Source: Enrichr library LINCS L1000 Chem Pert
Set type: genes differentially expressed after treatment with a drug or compound
Resource: https://clue.io/

Up-regulated or higher (155):
ITGB3BP, FGF5, ODAD2, LAP3, CCDC59, PEX1, SH3BP5, NR1H2, CYP1A2, RBCK1, HBB, POLR1C, PAN2, UBQLN2, ABCF2, BAG4, HNRNPA3, GAP43, C11orf71, KLHDC8A, HOMER2, P2RY14, GGA2, RAD50, EI24,
HTT, PPIL2, APOBEC3B, EN2, GNAT1, KIF5C, LAMB4, APOE, CHD8, ARHGAP28, CEP104, COBL, CLBA1, AQP8, CERS4, IMPG1, FGD1, ANKRD10, BTN2A2, GINS2, CYTH1, CCT8L2, F7, CSTF2T, GTF2E2,
BABAM2, MCF2L, SLC26A1, KIF20A, RAP1GAP, PGM5, RAD9A, ATXN10, RNF167, PTPRF, PLCB3, HNF4G, OPLAH, DDX10, APOF, CLN8, BAP1, NABP1, LAMA2, APLNR, ALDH4A1, AMDHD2, LOXL3, ADSL, ASGR2,
ADORA1, AP2S1, PNP, AASS, APLP1, BRCA2, ASIC2, H2BC4, ATP1A1, PPFIBP2, CAPN10, HEG1, XPNPEP1, C1QB, LOC100287483, ALDH18A1, COLQ, PTMA, ALDH7A1, CDKN1C, RAB3GAP2, FGF6, ARHGAP33, PRKG1, HDGFL3,
JUN, FRY, PRCP, APOC4, DHRS7, CCND2, CCZ1, MPC2, FN1, CD8B, TMT1A, CACNA1E, RAC2, GOLGA2, PWP1, JPT2, TAF1A, P2RY2, IPO4, CENPS, HUNK, B9D2, CXCR5, WSB1, VAPB,
GABRB3, CALU, CA14, CD44, COPZ2, IDH3A, UTP14A, L1CAM, AKR1B1, FAM174C, CAMK1D, ECH1, GALNS, EMC7, BIN1, ELF5, NPAS2, CWC25, NOX4, BAHCC1, SYK, NIT1, JAK2, CDX1, ELAC2,
DDX17, PPIA, HNRNPAB, AQP1, APOBEC3A

Down-regulated or lower (121):
ABHD2 ADD3 ADSS2 AJAP1 AK2 ALX3 APRT ARHGAP15 ARHGEF18 ASAH1 ASAP3 ASRGL1 ATP2A3 AURKA B4GALT7 BFSP2 BMP1 BNC2 BRD3OS BZW1 C3 CACFD1 CAPN1 CASP1 CD4
CD7 CD74 CD86 CD8A CDH17 CENPC CHD3 CHN2 CLEC1B CLN5 CMAS CNPPD1 COL4A3 CPA4 CRY2 CTAG2 CTRB2 CTSD CYREN DCAF16 DECR2 DHRS2 DNMT3L DNPH1 DOCK6
DSP DYNC1LI2 ELK4 EML3 EPAS1 ERAL1 EVA1B EZR FAM135A FOXA2 FOXO4 FZD2 GABRR2 GDI2 GFPT1 GLRX GNPAT GUCY1B1 GUCY1B2 GULP1 H2BC8 HECA HFE HIC2 HLF
HLTF HOXD10 HSD17B10 HSPH1 IGFBP6 IGHM KNOP1 KPNA6 KXD1 LDAH LMAN1 LYRM1 MELK MNAT1 NR0B1 NR0B2 NR3C1 NTRK2 OXA1L PAK6 PAPPA2 PFDN1 PIGF PLPP1 RFC2
RPL18 SKIC2 SLC19A4P SNTB2 SPRED2 TALDO1 TANC2 TBKBP1 TFAP2A TGM1 TLR4 TOX4 TSEN2 VCAN XK XPNPEP3 ZNF274 ZNF586 ZNF783 ZNHIT2 ZNHIT6

Gene set: CPC004 HCC515 6H-cycloheximide-10.0
